BRD-K49865102_PD-0325901_HME1_24_h_1.11_um
Homo sapiens, Harmonizome dataset LINCS L1000 CMAP Signatures of Differentially Expressed Genes for Small Molecules

Set type: small molecule perturbation
Association: gene-small molecule associations by differential expression of gene following small molecule perturbation
Measurement: gene expression by L1000 assay

Increased expression (158):
1060P11.3, AAMDC, ABHD4, ACKR3, ACTA2, ACTG2, ALDH2, ALDH3A2, AOPEP, AQP3, ARID5B, ARL6IP5, ATF3, ATP1B1, BCL11A, BIRC3, BLVRB, BTG1, C1R, C1S, CA12, CBLB, CCDC92, CD47, CD58,
CDH3, CDKN1A, CDKN1B, CFB, CLU, COL1A1, COL1A2, COL3A1, CRYAB, CXADR, CXCL14, CXCL2, CYB5R1, CYP1B1, DCN, DNAJB2, DSC3, DSP, DSTN, DUSP1, ECHDC2, EFEMP1, EFNA1, FILIP1L, FKBP1B,
FXYD3, GATA6, GLUL, GPC1, GRN, GSTM3, HBB, HEG1, HMOX1, HSPB1, HSPB8, ID3, IFI27, IFI44L, IFI6, IFIH1, IFIT1, IGFBP3, IL15, IL32, IRF9, ISG15, ITGAV, KLF4, KRT14,
KRT17, LAMB2, LAPTM4B, LGALS3, LMOD1, LRRFIP1, LY6D, MATN2, MMP7, MTSS1, MVP, MX1, MXI1, MYL9, NDRG1, NFKBIA, NPR3, NREP, NUPR1, OAS1, OPTN, OSR2, P4HA2, PALLD, PAPSS2,
PAWR, PDCD4, PDGFC, PIK3C2B, PKIG, PLK2, PLPP1, PLXNB2, PPIC, QPRT, RETREG1, RHOB, RIOK3, S100A8, SCARB1, SDC2, SELENBP1, SERPINF1, SFN, SH3BGRL, SHFL, SIDT2, SLC2A1, SORBS2, SPON2,
SSBP2, ST6GALNAC2, STAT1, STAT3, SULF1, SULT1A1, SULT1A2, SYNC, SYNPO, TAGLN, TCEAL4, TGFB2, TGFBI, TLE1, TMEM45A, TNFAIP3, TNFSF10, TNS1, TOB1, TPM1, TPM2, TPST2, TRAM2, TRIM16, TRIM22,
TRIM29, TSC22D3, TUBA1A, UBA7, VAV3, VLDLR, YPEL5, ZMIZ1

Decreased expression (154):
HSPD1, GINS1, EIF5, ETV5, SPRY4, CENPE, TM4SF1, ECT2, KIF18B, SRPX, SNRPB, TRA2B, EZH2, DTL, MKI67, PNP, JADE2, SFRP1, ATAD2, ITGB5, MMP1, TACC3, DLGAP5, PRSS23, AURKA,
PTPN12, BIRC5, MAP4K4, PCLAF, ALDH1A3, PARP2, VRK1, EGR1, TOP1, MCM4, POLE2, PFKFB3, MCM6, NOLC1, CDC6, UBE2S, CCNA2, SLC20A1, FOSL1, NSD2, CEP55, CCL19, CENPU, TRIP13, SRM,
SUV39H1, TOP2A, TPX2, SRSF3, CDC45, CSE1L, MELK, HMGA2, LPAR1, DUT, TYMS, TGFBR2, FXYD5, KIF14, ST3GAL6, PTGS2, TIMELESS, NET1, NAV3, PHLDA1, G0S2, PAICS, ELK3, EGR2, DNMT1,
ZWINT, HMGB2, ILF2, DUSP4, H4C3, CHI3L1, HNRNPAB, FANCI, BDH1, RAD51AP1, STEAP1, ETV1, SNX10, MCM3, CCND1, PDE4B, NOP56, ITGA6, RAC2, TGFA, MMP3, RFC3, ASPH, LMNB1, AREG,
DHRS2, PPARG, EPCAM, UPP1, EREG, MCM7, MAD2L1, CD44, H2AX, NT5E, CKS1B, RANBP1, CDK1, PLAU, LPL, CDC25A, SPC25, LIG1, PLAT, MCM2, LBR, DKK1, EIF4EBP1, YKT6, UBE2C,
MCM5, ARHGDIA, EMP1, MCL1, LMNB2, PLK1, TNC, SRSF7, TUBB, SPRY2, TMEM158, PCNA, HMGA1, DUSP6, KIF20A, GAL, FEN1, RRM2, BUB1, RRS1, SNRPD1, SRPK1, DAZAP1, DCBLD2, GINS2,
MTHFD1, ANXA3, ENO1, HMGB1
